A549 VANDETANIB 10UM 24H
Homo sapiens, Enrichr library Sciplex Drug Perturbation Signatures 2025

Set type: genes differentially expressed after treatment with a drug or compound
Resource: https://jaspar.elixir.no/

Up-regulated or higher (499):
GPX2, ANKRD12, TMEM131, TMTC2, GSTP1, MED29, VPS41, ROCK2, KIAA0319L, HSDL2, RPL32, SLC7A5, SOCS6, ALDH3B1, AHCYL1, SCARB1, OSGIN2, ANKS1B, RPL8, ZNRF1, RBPMS, SHB, TMEM106B, DMTN, HELB,
GOLM1, HSD17B12, CYP1B1, DNAJB14, DENND1B, RDH11, RPLP1, ROBO1, RPL12, CRTC1, HIPK3, OSBPL1A, SPINT2, PERP, PTPN4, MICU1, CCSER2, TLN1, PHGDH, UBE4B, BCAS3, WNT7B, KRT8, FBXL5, MLXIP,
SCD, EXOC4, RSF1, AREG, FBXO17, KLHL36, CHLSN, MYADM, FASN, SYT1, BCL2L1, RPS4X, CCDC142, TKT, SOX9, SEL1L, AP5S1, LRRC23, AOPEP, TAB2, APPL2, ANXA7, ZBTB4, RPL23, EIF4G1,
PRKCH, HSD17B14, FTH1, MORF4L2, EPRS1, UEVLD, MGRN1, PPM1H, SPTBN1, IP6K1, AP1G1, AHNAK2, PCNX2, SLC35B4, PLD2, DYNC1LI2, S100A6, GCNT3, CLMN, PRAG1, NR5A2, CNTNAP3B, EMP2, LPP, GAPDH,
STAT3, SFTPA2, ATF7IP2, RNF145, PIK3C2A, PITPNC1, MAPK6, WDR33, SYNGAP1, CALD1, TM7SF3, CEMIP, RPL37A, LAMP1, ABTB3, TMEM156, CAND1, GCLM, PDZD8, RPS3, SLC35E3, ABCB8, PRSS3, ABCC2, PTEN,
NAV3, LRRK1, EP400, AKR1C1, AKR1B10, PRRC2C, ABHD12, B4GALT4, ILRUN, NPEPPS, MYO1B, GPHN, TRIM27, ARL15, FMNL2, CYRIB, JUP, FRMD5, DCAF12, USP3, PRXL2A, HIF1A, HSPBP1, NR3C1, MARCHF7,
BLTP1, CTSL, MRPL13, MZT2B, FTL, PTBP3, VPS26A, PLD5, RPS19, CPNE8, TSG101, TPCN1, RPS2, TNS3, LMCD1, ECE1, DOCK10, KIF5B, GULP1, RNF213, MMAB, MARCKS, BTBD1, AFF4, MAML2,
SPECC1, LRP8, FXYD5, RPS6, B3GALNT2, AATF, CLPTM1, CUEDC1, MAST4, NFE2L2, LDLRAD4, COX8A, ALDH1A1, MACROH2A1, UBE2G2, CLEC16A, WDR72, NFAT5, ORAI2, ENTREP2, ACACA, CYP24A1, NIPBL, ZNF704, VTI1A,
SORT1, PPIG, HIBCH, PRDX1, RNF121, ATXN2, ADNP, DCBLD2, TUT7, RPL13A, ATG9A, LDAH, AKR1C3, OSBPL9, EFR3A, RAB3B, ACTN4, WASHC2C, MSI2, EPB41L4A, TBC1D5, NEK8, FOXO3, UBL4A, LMBR1,
HMGCL, RBM47, ASAH1, ELF3, RORA, DCLK2, DDB2, MON2, HEXA, SLC20A2, MSMO1, EEPD1, REV3L, ITPR2, ACER2, MGAT5, TRPC1, CHD9, VPS13C, CEACAM6, ZFP36L1, EYA4, CYFIP2, RPS27A, THEM4,
ARHGAP12, KIF13A, ARHGAP9, APLP2, INSIG1, DBI, RBM19, BRWD3, WBP11, TRIP12, EXOC6B, S100A4, MAP1B, PDXK, LSM4, RPL19, POFUT3, KLF13, SENP5, EIF2AK2, RNF130, COL4A6, CDK4, ATIC, YBX1,
ACTR2, ZNF106, GCLC, TAF3, ZNF254, VPS72, HNRNPD, RPL27, DHCR7, PTDSS1, TNRC6B, CMTM8, NAA15, PARG, MYH9, ABCG2, PIGF, MAST2, SDCCAG8, EEIG1, SQLE, UBA52, TP53I3, RPL15, COTL1,
PPIB, BRD10, MDM2, CHKA, RPL7A, EPHX1, RAB29, PLSCR1, MEGF9, CLTC, IGFBP6, TLE5, PARD3, FAM227A, KLHL22, OXA1L, SLC35F3, RPL27A, ARFGEF2, ASCC3, SCAI, SETBP1, ARF1, THOC7, FADS2,
ARHGEF11, SLC38A6, RASAL2, CCDC88A, ZMAT4, RPS16, PLEKHA5, SLC2A1, TFF1, BANP, SOCS5, DNMBP, NQO1, SCN9A, PPP1R9A, CPEB2, CAMK1D, OGDH, RBFOX3, SNTB2, RDH10, CXXC1, VPS53, ACSL4, UBASH3B,
RPLP2, ADD1, SLC2A6, ZNF281, ITM2B, NUBPL, FDPS, NONO, TXNRD1, HDAC8, ST3GAL1, EPB41, ANKRD30A, SYCP2, STXBP1, HMGCS1, ENO1, PTMS, TSPAN3, RB1, FBXO22, CYB5B, ABCB9, PTPRM, AP2M1,
R3HDM2, RIN2, CDC50A, ANKIB1, STK4, FDFT1, DCAF7, COXFA4, PCDHB16, KRT18, ZNF236, ACAP2, TOB1, SMURF1, ATRX, CD44, PRICKLE2, CTSD, WDR54, SERINC3, CNNM1, NAMPT, ZNF195, TRUB1, TMBIM6,
ST7L, CHD8, EVPL, APTX, BHLHE40, FAM120C, GBE1, RPS10, TOMM40, RRAS2, RAI14, TRIM65, ARHGAP35, THSD4, ARHGEF12, KLHL27, ALDH3A2, SCAMP3, INTS2, SYNPO, MUSK, POLH, SON, DOCK11, TPI1,
VPS54, MGST1, PKM, IP6K2, NBEA, BAX, EIF4G3, RGS20, NEO1, DNM2, QKI, PPP1CB, SPIRE1, XPO6, SNAPC1, FNBP1, ZNF282, CCDC33, MXD4, AKR1E2, FLYWCH1, MAML3, IGSF11, VEZT, HDLBP,
TIMP2, COL4A5, ABCB7, EIF3A, PSMD2, SUSD1, GOLPH3L, AAK1, SP3, ACSL3, CEP350, TRMT112, DZANK1, EDA, ST3GAL5, IQGAP2, CBFA2T2, ALDH3A1, ITGB5, TECPR2, TPP2, LPIN1, IQGAP1, MTMR3, NRCAM,
ATP6V1A, SPAG1, FOXN3, MARK2, DPEP2, SLC35F6, TMSB10, CEACAM1, LRP5, STAM, ALCAM, SLFN5, VPS35L, SYNE2, ENC1, MVP, COL27A1, ASTN2, CA12, LRP10, RPS8, IDI1, SREBF2, POMGNT1

Down-regulated or lower (500):
ABCC3 ABI2 ABL2 ABR ACAD10 ACBD3 AFG2A AGR2 AHCYL2 AKAP1 AKAP12 AKR1B1 AKT3 ALKBH5 ANAPC10 ANAPC5 ANKRD11 ANTXR1 AP1S3 APP APPBP2 AQR ARHGAP11B ARHGAP24 ARHGAP26
ARHGAP42 ARIH1 ASAP1 ATAD2B ATE1 ATP1B1 ATP1B3 AUH AVL9 B4GALT1 BAIAP2L1 BASP1 BAZ2B BCAS1 BICC1 BICRAL BIRC6 BLM BLTP2 BMPR2 CACNA1D CACNA2D1 CALU CAMSAP2 CARNMT1
CARS1 CASP9 CBL CCDC138 CCDC91 CCND3 CD55 CDC42BPA CDC42EP4 CDK6 CDKAL1 CELSR1 CENPF CEP128 CEP192 CGGBP1 CHD4 CHD7 CHPT1 CKAP4 CLASP1 CLIP2 CMIP CNKSR3 CNNM2
CNTN1 COBL CREBBP CRIM1 CRTC3 CSE1L CSGALNACT1 CTBP2 CTCF CUL3 CUX1 CYSTM1 DAG1 DAPK1 DCAF10 DDX54 DENND1A DENND5A DENND5B DHDDS DIAPH2 DIAPH3 DIP2B DLG1 DLG5
DNAH14 DNAJA1 DNAJC1 DNM1 DOCK5 DST DUSP16 ECT2 EDF1 EFNA5 EGLN1 EHBP1 EIF2A EIF2AK3 EML4 EPAS1 ERBIN ERC2 ERMP1 ERRFI1 ESYT2 ETNK1 EVA1C EXT1 EZR
FAF1 FAF2 FAM222B FBXO11 FCGBP FGA FGB FGFR1 FGG FLNB FN1 FNBP4 FNDC3A FNDC3B FOXJ3 FOXO1 FOXP1 FRMD3 FUS G3BP2 GANAB GART GATAD2A GATAD2B GDI2
GFPT1 GLYR1 GMDS GNA12 GNB1 GNG12 GNPDA1 GOSR1 GPATCH8 GPCPD1 GRAMD1B GRB2 GRID1 GSPT1 GSR GSTCD GTF2F2 GXYLT1 HACD3 HEATR1 HERC4 HGD HIP1 HIVEP2 HLCS
HMMR HNF1A HNRNPC HOOK3 HP1BP3 HSP90AA1 HSP90B1 HSPA9 HUWE1 INPP4B IRS2 ITSN1 ITSN2 IWS1 JARID2 JMJD1C KANK1 KANSL1 KCNT2 KDM4C KDM6A KIAA1958 KIF13B KIF4A KLF5
KMT2A KMT2C KNTC1 KRT7 KRT81 KYNU LAMA5 LARP1 LCLAT1 LGR4 LIMCH1 LIMS1 LMAN1 LNPEP LONP1 LPAR1 LRBA LRP6 LRRFIP2 LTBP4 LUC7L LUC7L3 MACF1 MAGI2 MAGI3
MAP2K4 MAP3K14 MAP7 MAPK1IP1L MBNL2 MED13 MED13L METTL16 MGA MIA2 MIS18BP1 MISP MKI67 MLLT3 MPHOSPH9 MPRIP MTDH MTUS1 MUC5B MYBL2 MYO10 MYO19 MYO1D MYO1E MYO5A
NCOR1 NDUFAF6 NECTIN2 NEDD4 NF1 NFIB NFX1 NOSTRIN NPM1 NR4A2 NR6A1 NRDC NRF1 NRP1 NUFIP2 NUMB NUP133 NUP155 NUP98 OGA OLA1 P3H2 P4HB PABPC1 PACSIN2
PAFAH1B1 PAFAH1B2 PAICS PALLD PAPPA PAPSS2 PAQR5 PARD3B PBX1 PCDH9 PCED1B PCSK5 PDE10A PDE4B PDE4D PDE8A PEAK1 PER2 PHACTR4 PHIP PHKA2 PHLPP1 PHTF2 PIGB PIK3CB
PIP4K2A PKN1 PLA2G4A PLAUR PLCB4 PLEC PLEKHA6 PLOD2 PLPP1 PMEPA1 PMM2 POGZ POLA1 POLR1A PON2 PPFIA1 PPP1R12B PPP1R21 PPP2R2A PPP3CA PPP6R3 PRC1 PRKCA PRKCE PRKCSH
PRKDC PRKRIP1 PRPF3 PRPF4 PRR11 PRRC2B PSD3 PSMD1 PTGES2 PTGR1 PTPN12 PTPRA PTPRJ PUM2 QSER1 R3HDM1 RAB1A RALY RANBP17 RAP1B RARS1 RBL1 RBM39 RDX REL
RERE RETREG3 RGS3 RHOBTB1 RHPN2 RICTOR RIOK3 RNF38 RNF43 RPH3AL RPL7L1 RPS6KA3 RPTOR RSRC1 SAE1 SBF2 SCAF11 SCAF8 SCLT1 SEPTIN6 SEPTIN9 SETD5 SEZ6L2 SFMBT2 SGMS1
SHANK2 SHLD1 SIK2 SINHCAF SIPA1L3 SKIL SKP1 SLA2 SLC20A1 SLC22A3 SLC23A1 SLC25A21 SLC27A2 SLC2A13 SLC38A1 SLC38A2 SLC39A11 SLC3A2 SLC41A2 SLC4A7 SLC9A8 SMAD2 SNAP25 SNRNP200 SNX5
SOS1 SPATS2 SPIDR SPPL2A SPRED2 SPTAN1 SRC SREBF1 SRGAP1 ST6GAL2 STOX2 STRBP STRN3 STX8 STXBP5 SUPT6H SYAP1 TACC2 TAF15 TANC2 TBC1D22A TBC1D32 TBL1X TBL1XR1 TBX18
TCF12 TCF7L2 TCP11L1 TEAD1 TET3 TFCP2 TFG TGFBI TGFBR2 TGOLN2 THRAP3 THRB TM9SF4 TMEM245 TMOD3 TNFRSF10B TNKS TNPO1 TOP2A TPM4 TPST1 TPX2 TRA2A TRIM16 TTC17
TTC3 TUBD1 TXN2 UACA UBAP2 UBE2D2 UBE2E1 UBE2E2 UBE2G1 UBE2L3 UBE2N UBE2O UBE2R2 UBE3A UBR5 UBTF UBXN4 UGDH USP47 USP8 USP9X UTP6 UTRN VCL VMP1
VPS13B WDFY2 WDFY3 WDR43 WDR62 WSB1 WWC1 WWOX XRCC6 YWHAE YWHAG YWHAQ YWHAZ ZBTB38 ZC3HAV1 ZCCHC7 ZDHHC17 ZFAND3 ZFHX3 ZFR ZMYM2 ZNF609 ZNF638 ZNRF3 ZSWIM6
